Compound: leflunomide
Species: Homo sapiens
Database: DSigDB
Evidence: expression signature from Connectivity Map microarrays

Down in HL60 cells (1):
SLC16A3

Up in HL60 cells (3):
- IL10RA (interleukin 10 receptor subunit alpha)
- CD86 (CD86 molecule)
- FTH1 (ferritin heavy chain 1)

Up in MCF7 cells (2):
CYP1A1, CYP1B1

Down in PC3 cells (2):
- CYP1B1 (cytochrome P450 family 1 subfamily B member 1)
- APP (amyloid beta precursor protein)

Up in PC3 cells (1):
- RAD23B (RAD23 nucleotide excision repair protein B)
